# PSMG1

Organism: Homo sapiens
Source: CM4AI KOLF21J CRISPRi Gene Perturbation Atlas, Harmonizome

Up-regulated genes (246):
DNASE1L2, IL12RB2, NPFFR1, CALHM3, AKT2, GPR179, OR2T8, PABIR2, DNAAF1, COL22A1, ITGAD, ENTHD1, DUSP13B, PTPRH, PKN1, GPR139, CPSF4L, PTPRK, GRINA, CCDC42, NAV2, SLC6A4, PODN, CLEC5A, SLC6A3,
H2BC3, PRF1, ABL2, STX10, CCDC152, ZNF354B, C20orf202, SLC22A6, PRR15, FEM1C, ROCK1, LONRF3, ABCA4, ZNF48, IFNLR1, PSORS1C2, ADGB, DNAH8, PSENEN, TRPV5, ARHGEF38, GDNF, ATL2, NUTM2D, MAPK8IP2,
CPAP, CFAP68, NOTUM, CETP, PNMA8C, SERTM1, ANKRD11, RS1, PIGBOS1, PRR4, CACNA1B, NPPA, DRC1, INSM1, RNF212, ZMYND10, FSHR, PHOSPHO1, PGBDF, ARHGAP20, SPOUT1, LRRC46, SPINT4, PDZD2, H2BC1,
IZUMO4, MPEG1, RPL23A, ANKRD29, F11, TRPV6, CSNK2A2IP, KLHL10, PNMA5, ANXA8, SERPINB4, FBXL8, FIMP1, VSTM2L, SAMD9, FAS, SPATA9, GATA3, DAND5, RTN2, MEIG1, MAK, CXCR6, PSMD4, GH2,
TMEM164, RXFP1, TMEM156, DMRTB1, CT55, TFPI, DPEP2NB, HBA1, CFAP276, MYH13, IQCF3, TBXT, SPHKAP, ANKRD55, SQOR, SPMIP1, PITPNC1, PCDHGC5, API5, GNG8, IRF8, ANAPC10, ATP6V0D2, TMEFF1, AGGF1,
CFAP65, TCP11X2, MEPE, CNGA4, FAM193A, LOC124900192, SOWAHB, C2CD4A, ARMH3, SLX4IP, ENTPD3, WNT7B, NXNL1, ZNF556, GNPTAB, COMMD1, SERPINI2, ANO9, TNFSF4, KCND3, SHCBP1L, ASPNAT, PRELP, SOX17, ICAM2,
ZNF776, C3AR1, FETUB, MUC6, DEFA5, NLRP6, MS4A6E, TRIM69, MICAL3, THTPA, CFI, HNRNPH1, CAPSL, ANKRD62, ACOX1, CABP4, RIBC1, B3GALNT1, NEU4, DEPTOR, MYPN, AKR1D1, EXOC3L4, ALCAM, WDR7,
ANKEF1, NANOGNB, GDF10, TRHDE, FARSB, AMPD1, MIP, LIPJ, PAPLN, C1orf54, ZAP70, ITGB1BP1, CNGB1, PCDHGA1, ODF2L, PGAM4, SLC2A10, SOD3, GPR61, ARHGEF15, PCDHB1, ATP2C1, SLC25A34, VSTM2A, APIP,
PPIG, FRMPD1, CPZ, LRCOL1, DHRS7C, OC90, MTFR1, ZNF385C, ABCA6, LSAMP, GPR37L1, ZNF436, SH2D2A, ARRDC3, CACNG1, SH2B2, ARL6IP5, RIBC2, C3orf80, SMPD3, HADHB, ERMN, SYNE3, ABCF2, JSRP1,
CNTFR, DDX17, KLF1, ATP2A1, CCR9, DERPC, VGLL1, LCORL, HTR6, CAMKMT, TSHZ3, KCNE1, CASQ2, SPATA46, NMBR, LOC124906892, PDCD1, AGL, FOXR1, CACNG3, SPEGNB
